Set: BRD-U61997977_WZ-4-145_HS578T_24_h_0.04_um
Species: Homo sapiens
Database: Harmonizome dataset LINCS L1000 CMAP Signatures of Differentially Expressed Genes for Small Molecules
Set type: small molecule perturbation
Association: gene-small molecule associations by differential expression of gene following small molecule perturbation
Measurement: gene expression by L1000 assay

Increased expression (83):
- 1060P11.3
- ACTC1 (actin alpha cardiac muscle 1)
- ADIRF (adipogenesis regulatory factor)
- AMIGO2 (adhesion molecule with Ig like domain 2)
- APOD (apolipoprotein D)
- ARG2 (arginase 2)
- ARID5B (AT-rich interaction domain 5B)
- ASS1 (argininosuccinate synthase 1)
- BEX1 (brain expressed X-linked 1)
- BTG2 (BTG anti-proliferation factor 2)
- CCN2 (cellular communication network factor 2)
- CCN3 (cellular communication network factor 3)
- CDKN1C (cyclin dependent kinase inhibitor 1C)
- CFB (complement factor B)
- COL11A1 (collagen type XI alpha 1 chain)
- COMP (cartilage oligomeric matrix protein)
- CSF2RB (colony stimulating factor 2 receptor subunit beta)
- DCN (decorin)
- DPYSL3 (dihydropyrimidinase like 3)
- DSTN (destrin, actin depolymerizing factor)
- EAPP (E2F associated phosphoprotein)
- EHD3 (EH domain containing 3)
- EPS8L2 (EPS8 signaling adaptor L2)
- ERBB4 (erb-b2 receptor tyrosine kinase 4)
- FADS3 (fatty acid desaturase 3)
- FILIP1L (filamin A interacting protein 1 like)
- FLRT3 (fibronectin leucine rich transmembrane protein 3)
- GATA3 (GATA binding protein 3)
- GLS (glutaminase)
- GNAI1 (G protein subunit alpha i1)
- H2AC6 (H2A clustered histone 6)
- HAPLN1 (hyaluronan and proteoglycan link protein 1)
- HBP1 (HMG-box transcription factor 1)
- HECA (HECA ribonucleoprotein granule regulator)
- IDS (iduronate 2-sulfatase)
- IFI6 (interferon alpha inducible protein 6)
- IFITM1 (interferon induced transmembrane protein 1)
- IFITM2 (interferon induced transmembrane protein 2)
- INHBA (inhibin subunit beta A)
- ISG15 (ISG15 ubiquitin like modifier)
- ITGBL1 (integrin subunit beta like 1)
- IVNS1ABP (influenza virus NS1A binding protein)
- KIF5C (kinesin family member 5C)
- KLF13 (KLF transcription factor 13)
- KRAS (KRas proto-oncogene, GTPase)
- LRRC15 (leucine rich repeat containing 15)
- LUM (lumican)
- LXN (latexin)
- MFAP5 (microfibril associated protein 5)
- MICAL2 (microtubule associated monooxygenase, calponin and LIM domain containing 2)
- MTSS1 (MTSS I-BAR domain containing 1)
- MYO1D (myosin ID)
- NEDD9 (neural precursor cell expressed, developmentally down-regulated 9)
- NNMT (nicotinamide N-methyltransferase)
- NXN (nucleoredoxin)
- PAWR (pro-apoptotic WT1 regulator)
- PCP4 (Purkinje cell protein 4)
- PDCD4 (programmed cell death 4)
- PGGHG (protein-glucosylgalactosylhydroxylysine glucosidase)
- PNRC1 (proline rich nuclear receptor coactivator 1)
- PSAT1 (phosphoserine aminotransferase 1)
- PTGIS (prostaglandin I2 synthase)
- PYCARD (PYD and CARD domain containing)
- QPCT (glutaminyl-peptide cyclotransferase)
- RAB11FIP1 (RAB11 family interacting protein 1)
- RAB21 (RAB21, member RAS oncogene family)
- RAP1B (RAP1B, member of RAS oncogene family)
- RRAS2 (RAS related 2)
- SIRT3 (sirtuin 3)
- SLC25A4 (solute carrier family 25 member 4)
- SLC2A3 (solute carrier family 2 member 3)
- SLC38A1 (solute carrier family 38 member 1)
- SPTSSA (serine palmitoyltransferase small subunit A)
- STAT3 (signal transducer and activator of transcription 3)
- SULF1 (sulfatase 1)
- SWAP70 (switching B cell complex subunit SWAP70)
- TLR4 (toll like receptor 4)
- TPD52L1 (TPD52 like 1)
- TRAF5 (TNF receptor associated factor 5)
- TXNIP (thioredoxin interacting protein)
- VCAN (versican)
- WSB1 (WD repeat and SOCS box containing 1)
- XIST (X inactive specific transcript)

Decreased expression (74):
AKR1B10 ALDH3A1 ASAP2 ASF1B ASPH ATAD2 CCNA2 CCNF CDC25A CDCA3 CDCA4 CDCP1 CDK1 CHN1 COL15A1 CRISP3 CXCL8 DCK DDX10 DDX3Y DHRS2 DST DTL DUT EGFR
EPS8 ETV1 F3 FABP5 FJX1 FOSL1 FOXM1 GINS1 GOLGA8H H2AX HHEX IFRD2 LIG1 MCM3 MCM4 MYBL1 NCAPH NET1 NETO2 NR2F2 NRP1 PARP2 PBK PCNA PFKP
PHLDA1 PITX1 PRC1 RACGAP1 RFC2 RRM2 SFRP1 SLC20A1 SMAD3 SMC4 SOBP SPARCL1 SPRED2 SPRY2 SRPX SRSF7 STC1 SUV39H1 TACC3 TMEM158 TNC TOP2A TRIP13 UAP1
